PDGFA
Homo sapiens, CM4AI KOLF21J CRISPRi Gene Perturbation Atlas, Harmonizome

Up-regulated genes (217):
ABCA13 ABCD2 ABCG5 ACTL10 AKAP8L AKIP1 AKR1B10 ANGPTL8 ANKS4B APOL6 AQP7 ARHGDIB ARSD ASTL BCHE BCL2L14 BDKRB1 BHLHA9 BNIP5 BPIFB1 C18orf63 C19orf67 C5AR2 CAPN8 CARNS1
CCDC170 CCDC42 CD160 CD248 CD48 CENPI CEP95 CER1 CES4A CFAP141 CHRNB3 CIMAP1C CLCA2 CLDN9 CLEC1A COQ10B CORO6 CSNK2B CTSS CXCR6 CXorf65 DDX4 DERPC DHRS9 DIO3
DQX1 DRC10 DSG4 EDN2 EIF4E2 ENDOU EP300 ERICH4 ESAM EVPL FAM180A FBXO47 FER1L5 FGF16 FGF21 FOXC1 FRK GABRR3 GALNT1 GALNT15 GARIN1A GBA3 GBP4 GCNA GFI1
GH2 GJD2 GLYATL3 GNGT2 GP1BB GPR26 GPR37L1 GPR62 GPX6 GSDMD GUCY2F GZMM HLA-B HNRNPF HPGDS HSD17B13 HTR2A HUS1B HYPK IRX4 ITGA8 ITK JAML JSRP1 KCNE1
KCNIP1 KCNS1 KISS1 KLHDC1 KLHL12 KLK6 LHX5 LKAAEAR1 LMAN2 LRRC32 LRRC56 LST1 LY6L LY96 MAGEA2 MANSC4 MGAT4B MMP13 MRPL2 MYF5 MYH1 MYO1A NAA11 NHLRC1 NLRP13
NLRP3 NTRK1 NUGGC OPN4 OR10A2 OR10A4 OR52H1 OR56A3 OR56A4 OR6B1 OXLD1 OXT P2RX3 PCDHB3 PCDHGA12 PGR PHF10 PHYHIP PITX2 PKN1 PLAA PLEKHG7 POLDIP2 PRDM10 PRR20G
PRRT1B PRSS55 PRTFDC1 PRXL2B PSG1 PSORS1C1 PTH2 RAB32 RAD21L1 RARB RBP4 REEP3 RELN RGCC RIBC1 ROPN1B RPA4 RTRAF S100A5 S100G SAMD5 SCN10A SERPINA11 SHC4 SLC11A1
SLC25A2 SLC25A46 SLCO1C1 SLFN11 SLK SMAD1 SMIM23 SNRNP200 SPANXD SREBF1 SREK1IP1 STEAP1B TAB2 TAS2R13 TAS2R5 TBX22 TEX101 TEX13B TEX35 TGIF2 TGM1 THSD1 TLR8 TMC8 TMEM218
TMEM86A TMIGD2 TNFRSF10D TNFRSF13B TRAPPC3 TSPAN1 TTC16 UQCR11 VN1R1 VPS53 VWA3A WDR5 WNT16 WT1 ZDHHC11B ZHX1 ZIC4
